Gene list: Afatinib_SW 900
Species: Homo sapiens
Database: Harmonizome dataset Tahoe Therapeutics Tahoe 100M Perturbation Atlas
Description: Afatinib perturbation in SW 900 cell line (Tahoe Therapeutics)
Set type: drug perturbation
Association: gene-drug perturbation associations by differential expression of gene following drug perturbation
Measurement: gene expression by RNA-seq

Increased expression (100):
- FTH1 (ferritin heavy chain 1)
- MT2A (metallothionein 2A)
- HSP90AA1 (heat shock protein 90 alpha family class A member 1)
- RACK1 (receptor for activated C kinase 1)
- HSP90AB1 (heat shock protein 90 alpha family class B member 1)
- TPI1 (triosephosphate isomerase 1)
- B2M (beta-2-microglobulin)
- RPS12 (ribosomal protein S12)
- STC2 (stanniocalcin 2)
- TMSB4X (thymosin beta 4 X-linked)
- PLOD2 (procollagen-lysine,2-oxoglutarate 5-dioxygenase 2)
- RPL26 (ribosomal protein L26)
- NPM1 (nucleophosmin 1)
- TXNIP (thioredoxin interacting protein)
- SFTPA2 (surfactant protein A2)
- NAMPT (nicotinamide phosphoribosyltransferase)
- FAM13A (family with sequence similarity 13 member A)
- PLIN2 (perilipin 2)
- MKI67 (marker of proliferation Ki-67)
- CYP1B1 (cytochrome P450 family 1 subfamily B member 1)
- AKAP12 (A-kinase anchoring protein 12)
- PRRC2C (proline rich coiled-coil 2C)
- SLC5A3 (solute carrier family 5 member 3)
- FTL (ferritin light chain)
- SOX4 (SRY-box transcription factor 4)
- EEF2 (eukaryotic translation elongation factor 2)
- PPP1R15A (protein phosphatase 1 regulatory subunit 15A)
- RPL12 (ribosomal protein L12)
- RPL37A (ribosomal protein L37a)
- ERRFI1 (ERBB receptor feedback inhibitor 1)
- SRRM2 (serine/arginine repetitive matrix 2)
- RPL18 (ribosomal protein L18)
- RPS27 (ribosomal protein S27)
- RPS3 (ribosomal protein S3)
- RPL36 (ribosomal protein L36)
- HSPA8 (heat shock protein family A (Hsp70) member 8)
- RPS19 (ribosomal protein S19)
- H1-0 (H1.0 linker histone)
- DDIT4 (DNA damage inducible transcript 4)
- LMNA (lamin A/C)
- NFE2L1 (NFE2 like bZIP transcription factor 1)
- ENO1 (enolase 1)
- IRF2BP2 (interferon regulatory factor 2 binding protein 2)
- ARL6IP1 (ARL6 interacting reticulophagy regulator 1)
- BNIP3 (BCL2 interacting protein 3)
- RFX2 (regulatory factor X2)
- YBX3 (Y-box binding protein 3)
- CALM2 (calmodulin 2)
- EREG (epiregulin)
- MYADM (myeloid associated differentiation marker)
- ITGA1 (integrin subunit alpha 1)
- TPM3 (tropomyosin 3)
- ATP2B4 (ATPase plasma membrane Ca2+ transporting 4)
- DSTN (destrin, actin depolymerizing factor)
- RPS2 (ribosomal protein S2)
- BASP1 (brain abundant membrane attached signal protein 1)
- NAP1L1 (nucleosome assembly protein 1 like 1)
- ANKRD28 (ankyrin repeat domain 28)
- DUSP6 (dual specificity phosphatase 6)
- CFB (complement factor B)
- HDGF (heparin binding growth factor)
- RPS8 (ribosomal protein S8)
- ATP1B1 (ATPase Na+/K+ transporting subunit beta 1)
- SOX9 (SRY-box transcription factor 9)
- BZW1 (basic leucine zipper and W2 domains 1)
- YBX1 (Y-box binding protein 1)
- PARP14 (poly(ADP-ribose) polymerase family member 14)
- ANGPTL4 (angiopoietin like 4)
- HSPD1 (heat shock protein family D (Hsp60) member 1)
- PGAM4 (phosphoglycerate mutase family member 4)
- SH3KBP1 (SH3 domain containing kinase binding protein 1)
- BHLHE40 (basic helix-loop-helix family member e40)
- ASPH (aspartate beta-hydroxylase)
- P4HA1 (prolyl 4-hydroxylase subunit alpha 1)
- CAPN2 (calpain 2)
- RPL30 (ribosomal protein L30)
- AHNAK (AHNAK nucleoprotein)
- PRP4K (pre-mRNA processing factor kinase PRP4K)
- MMP13 (matrix metallopeptidase 13)
- KLF6 (KLF transcription factor 6)
- RPL4 (ribosomal protein L4)
- LOC102724023 (glutamine amidotransferase class 1 domain containing 3B)
- CRIM1 (cysteine rich transmembrane BMP regulator 1)
- LAMB3 (laminin subunit beta 3)
- EIF2AK2 (eukaryotic translation initiation factor 2 alpha kinase 2)
- FOS (Fos proto-oncogene, AP-1 transcription factor subunit)
- EZR (ezrin)
- RPL21 (ribosomal protein L21)
- YWHAE (tyrosine 3-monooxygenase/tryptophan 5-monooxygenase activation protein epsilon)
- NFATC2 (nuclear factor of activated T cells 2)
- HLA-A (major histocompatibility complex, class I, A)
- RPL3 (ribosomal protein L3)
- TCIM (transcriptional and immune response regulator)
- TXNRD1 (thioredoxin reductase 1)
- S100A6 (S100 calcium binding protein A6)
- EMP1 (epithelial membrane protein 1)
- FBXO32 (F-box protein 32)
- MXI1 (MAX interactor 1, dimerization protein)
- RPLP1 (ribosomal protein lateral stalk subunit P1)
- VIM (vimentin)

Decreased expression (100):
GAPDH, P4HB, NRG1, FN1, VCL, PTGS2, EXT1, INTS6, HMGA2, RBPJ, POLR2A, CXCL8, AEBP2, HSPA5, SEC31A, SOD2, NRIP1, HNRNPH1, ZCCHC7, TAS2R14, PABPC1, MAP4K4, UBR5, TBC1D8, COG5,
ARID4B, GFPT1, FNDC3B, BIRC6, MON2, ACTG1, COPA, HSP90B1, TBC1D22A, RABGEF1, GLIS3, SPAG9, PTK2, KCNMA1, RICTOR, VMP1, ZC3HAV1, ZSWIM6, FBXO11, HNRNPA2B1, TPT1, RAB7A, RCOR1, RPL38, OGA,
FBXW11, ZFAND3, MBD5, LRRC23, CPEB4, SPDYA, AGAP1, SUCO, AP3B1, ANKHD1, GBE1, ARF4, NAV1, MKLN1, POTEF, TUFT1, TRIO, CUL3, HLA-B, DNAJC3, CCDC138, SQSTM1, TMEM165, FAM20C, NFAT5,
BLZF1, ETNK1, CNOT1, GNB1, RAB1A, KDM5B, FRYL, RUNX1, RERE, CTBP2, MCTP2, RPS24, RBM39, HUWE1, HM13, SHB, ASH1L, DNM1L, ABL2, GLG1, CEP350, MARK3, SMYD3, ABCA1, TENT2
